Organism: Homo sapiens
Source: Harmonizome dataset Carcinogenome Chemical Perturbation Carcinogenicity Signatures
Set type: small molecule perturbation
Association: gene-small molecule perturbation associations by differential expression of gene following small molecule perturbation
Measurement: gene expression by L1000 assay

Increased expression (30):
E2F2, WFS1, CHMP6, RPL39L, STK10, SPAG4, KDM5D, WASF3, EIF1AY, TBX2, NOSIP, DDX3Y, TIMM17B, USP9Y, SLC27A3, SQOR, EVL, CCNE2, BATF3, PDLIM2, SUV39H1, TCFL5, TLE6, TRIB3, TMOD1,
NLGN4Y, DDX43, ABL1, ETV4, MCRS1

Decreased expression (18):
HAT1, SUPV3L1, LOC124905557, KDM5C, IPO13, THAP11, CORO1A, EXOSC4, KDM6A, JMJD6, SMC1A, UBA1, DYNC1I2, MTX2, USP9X, HSPE1, HDAC4, RPS5

Gene list: CRCGN015_MCF10A.TP53.M_24H:F11
cyclohexylamine.hcl 33.82 um perturbation at 24 h in MCF10A.TP53.M (Carcinogenome)
